Gene set: Phenylbutazone
Species: Homo sapiens
Database: Enrichr library LINCS L1000 Chem Pert Consensus Sigs
Set type: genes differentially expressed after treatment with a drug or compound
Resource: https://maayanlab.cloud/sigcom-lincs/#/Download

Up-regulated or higher (245):
A2M, ACAA1, ACOX2, ADAMTS1, ADD3, ADORA2B, ADRB2, AK4, AKR1C1, AKR1C2, AKR1C3, AKT3, ALAD, ALCAM, ALDH1A2, ALDH5A1, AMACR, ANXA11, AQP3, ARHGAP6, ARHGDIA, ARPC4, AUTS2, BAD, BCL11A,
BHLHE41, BSPRY, CACNA1D, CAST, CCL18, CD302, CD59, CD79A, CDC20, CDC42, CDC42EP3, CEACAM1, CEACAM5, CES1, CFAP298, CH25H, CHPT1, CHST1, CKB, CLCA2, CLDN8, COL1A2, CRIP1, CRIP2, CRYM,
CSGALNACT1, CSRP2, CX3CL1, CXADR, CYP4B1, DALRD3, DAZAP2, DCXR, DKK1, DPYD, DUOX2, DUSP6, ECHS1, ECPAS, EIF2S3, EIF5A, ELF3, ELK3, ENC1, ENG, ENO1, EPCAM, ESRP1, EVL, EYA1,
FAM171A1, FASN, FBXL12, FGFR3, FLNA, FN1, FOXC1, FOXG1, FPGS, GABRP, GAPDH, GDE1, GLUD2, GNAS, GPM6B, GSN, GSTP1, GUCY1A1, HDHD3, HERC6, HEY1, HLF, HNMT, HSP90B1, ID1,
ID3, ID4, IER3, IGFBP2, IKZF1, IL7R, INPP5A, ITGAE, ITGB7, JPT1, KCNJ15, KDM3A, KIF20A, KLF2, KRT13, KRT19, KRT5, KRT7, KYNU, LAMP3, LDB2, LEF1, LGALS1, LMNB1, LRIF1,
LY75, MAGEA12, MAGEA3, MAGEA6, MAL, MALL, MAP2K6, MGP, MLF1, MOXD1, MSL1, MYCL, MYH11, NEBL, NEK2, NKX3-1, NME4, NQO1, NR1H2, NR2F1, NRGN, NTRK2, NUP85, NUSAP1, OAS1,
OAS2, OCA2, OLFM4, P2RX5, PALMD, PBX3, PFKL, PFKP, PHLDA1, PIP, PKM, PLCB1, PLCL1, PLK1, PLPP2, PMP22, POSTN, PPARG, PPP3CA, PRKACB, PRKCA, PRMT1, PRPF4, PRR15L, PRR7,
PSCA, PTGER2, PUF60, RAB25, RAB40B, RBMS1, RBP4, RGS4, RIPK4, RNF130, RNH1, S100A10, S100A2, SCGB1A1, SDC2, SERPINB5, SET, SFRP1, SFTPA2, SFTPC, SINHCAF, SIRT3, SLC2A3, SLC2A4RG, SLC39A4,
SLC44A4, SLC5A6, SMAGP, SMARCD2, SMYD2, SNTB1, SORL1, SOSTDC1, SPARC, SPATS2L, SPP1, SPRR3, SREBF1, ST14, STC1, TACSTD2, TBX2, TBX3, TGFBI, TGFBR3, TIAM1, TLE4, TLK1, TLR4, TM4SF1,
TMPRSS2, TMT1A, TNFSF10, TOX3, TRIM14, TRIM29, TRIP13, TRPS1, TUBA1A, TYRP1, UBE2S, UPK1B, VCAN, WFDC1, WNT5A, XYLT1, ZBTB18, ZFP36L2, ZNF274, ZNF512B

Down-regulated or lower (244):
RNASE2, NME3, CPE, RHOD, MT1HL1, RAB9A, ADCY9, VSIG4, MAST2, BIRC3, PDPN, RABGGTB, MT1E, TMEM176B, BEX1, MYBL1, MDM2, CD163, CRISPLD2, SLC30A1, KCTD5, SLC39A14, HTATIP2, RPS27L, CCND2,
HAL, CXCL9, NAV2, CLCN4, ITGB1, FCER1G, PDLIM5, CP, LGALS4, CAV2, FGFR1, AHNAK2, TRH, FBLN2, VCAM1, CCDC90B, EEF1A2, HTRA1, CPB1, C1QA, C1S, PCNA, CCDC86, CD69, SAMSN1,
WTAP, MXRA5, CITED2, ASS1, COG2, GBP1, CHAC1, SOD2, RGS1, FLNC, MAP3K7CL, TPSAB1, SERPING1, GZMA, SFRP4, PTPRZ1, C1R, NUPR1, POLR2I, HSPG2, DMTF1, PLAAT3, PTGES, TRIB3, HSPA4L,
CREB1, ADGRG2, OLFML3, GATA6, TSPAN13, COX17, INSM1, NQO2, TMEM106C, COMP, PFDN4, CSTA, IFI27, ANPEP, TSPAN7, CCL20, CD320, ARG1, ERAP1, NOVA1, ITGAV, IL1R2, TIMM17B, HNRNPH3, RHOB,
MEST, MT1M, NACAD, MMP9, TYROBP, IFRD1, COA3, PTP4A3, GPX3, TASOR2, CALCA, PRG2, GLRB, INHBE, ENOPH1, ABHD6, CALCB, CTH, SCG2, ALDH2, CIAO3, ACKR3, SLC7A5, CYP26B1, PTP4A1,
FTH1, SCG5, SLC38A4, FLG, CEACAM8, ARHGEF10, GCH1, DUSP5, COL8A2, ENPP1, GALNT6, ABCD3, CILP, AXL, MT1H, PPM1B, MT1F, CDKN2C, SLC38A1, CHST15, BHMT2, PHACTR2, CRP, DEFA4, ATP1A2,
CCL4, CSF2RB, JCAD, NPTX2, ZBTB20, RARRES2, HBEGF, PRDX2, USO1, C1QB, MT1X, HSPA9, FLRT2, L1CAM, RBP1, PLA2G4C, CAV1, NEFH, S100P, MYOM1, ELOB, ITGB2, GBP2, SEL1L3, PARVA,
APBB2, DSE, LRRC15, ASNS, KANK1, CRYAB, ITPR3, ARMCX1, CLC, HOMER2, FBXL5, MS4A3, CXCL13, MFAP5, CEMIP, HSPB8, EXT1, CSRP1, TIMP3, IL32, LIMA1, KIF1A, TSPAN15, KCNK12, ESR1,
CXCL11, LSM5, DNAJA3, CXCL10, HSPA2, COQ8A, EBI3, AZGP1, TUBB2B, ELANE, G0S2, TBCB, FADS3, REG1A, VAT1, MTCL1, DCHS1, CHI3L1, PSAT1, FUT1, CA2, CHGB, MICALL2, CXCL2, NAT1,
NRCAM, NNMT, MN1, TIMM9, TES, PAWR, TFAP2A, VNN1, TTC39A, UGT2B17, MT2A, STEAP3, EAF2, TRAPPC3, SLC26A2, GADD45A, ZNF586, GC, CLU
